Metabolome Nai Ve Primed GSE60955 1
Mus musculus, Enrichr library RNAseq Automatic GEO Signatures Mouse

Study: GSE60955
Set type: genes differentially expressed between conditions of a GEO RNA-seq study

Up-regulated or higher (250):
Pnma2, E2f3, Fam131b, Ldha, Bex4, Fam162a, Bex3, Kif21a, Epb41l3, Klk13, Apob, Tuba1b, Adgrl2, Tcp1, Tpgs2, Hdgfl3, Epm2aip1, Stc1, Bcl11a, Peg10, Syt13, Sertad4, Cyp39a1, Myo5a, Notch3,
Gtf2i, Pebp1, Setd7, Gap43, Tro, Bpgm, Armcx3, Lsm6, Dnajc9, Jakmip2, Samhd1, Eomes, Syt14, Slc38a1, Nap1l1, Slain1, Bex1, Ctnnb1, Gm15484, Fem1b, Ajuba, Cldn12, Cdca7, Mxra8, Suv39h2,
Lrrn1, Ndrg2, Spire1, Moxd1, Peg3, Arl4c, Ptpn14, Sox11, Grb10, Kif5c, St8sia3, Slc7a3, Syt11, Pgk1, Cd276, Ptn, Lbr, Zfp266, Cldn6, Crabp1, Ca4, Cyp26a1, Ldhb, Fgf15, Rpl27-ps3,
Cd24a, Gramd2b, Olfml2a, Sall2, Pphln1, Top2a, Pabpc4l, Zswim5, Apln, Ttc3, Fignl2, Ttc21b, Shank1, Ccnd2, Tubb4a, Gm9797, Cald1, Wasf3, Fkbp1a, Slc35d3, Nbea, Cdca7l, Emb, Zfp334, Trim32,
Hmgn1, Lrrc1, Gng3, Pdk3, Akap9, Pls3, Hmgn2, Me2, Eid1, Ugt8a, Ets2, Otx2, Gnl2, Setbp1, Zfp280c, Kcnk1, Cd81, Efs, Synpo2, Zfp608, Tpm2, Rrm2, Dhfr, Pgk1-rs7, Igsf9,
Vash2, Sinhcaf, Pxdn, Prob1, Pim2, Agpat3, Dusp6, Smo, Astn1, Sh3bgrl, Aff3, Cacng8, Mnd1, Nme3, Bbx, Tspan5, Dnmt3a, Vwa2, Slc38a2, Gm10076, Ak3, Ptbp2, Kcnj3, Rragd, Ulk4,
Prkd1, Dnmt3b, Tceal8, Mrc2, Lpar4, Tpi1, Lin28a, Dhcr24, Dusp26, Prkra, Mest, Sumo3, Sox3, Eno1, St6gal1, Klf7, Qprt, Ift57, Enpp2, Jph4, Gngt2, G2e3, Amer1, Fndc3c1, Zfp36l2,
Dtx4, Eif1ax, Tspan6, Gclm, Hook1, Trim35, Tox3, Psip1, Myrf, Ctnnbip1, Foxp1, Rhox5, Zc4h2, Ccdc40, Morc4, Elmo1, Fzd2, Ca2, Elovl4, Dab1, Fzd7, Rrs1, Cyp51, Chst1, Mixl1,
Sort1, Robo1, Rragb, Skil, Arxes2, Sult4a1, Irs4, Gm5611, Sfrp2, Cc2d2a, Map7d3, Gli3, Zfp422, Trib2, Stmn1, Vrtn, Hmga1, Snn, Zbtb38, Oas3, Ddx1, Fxyd6, Phc1, Mns1, Gm38393,
Ldb2, Lin28b, Clip3, Rps6ka2, Msi1, Epb41l5, Fam171b, Msi2, Pgam1, Sumo2, Myb, Bcl9, Ssbp3, Dek, Nefl, Pde4b, Rps6ka6, Nedd4, Plxdc2, Tuba1a, Armcx2, Lypd6b, Cxcl12, Marcksl1, Cdk2ap1

Down-regulated or lower (250):
2210409E12Rik, Abcd1, Acaa2, Acsf2, Adam19, Adgrg6, Aff1, Ak4, Aldh1l1, Alpl, Angpt2, Ap3b1, Apcdd1, Aqp3, Arid5b, Arih2, Arl14epl, Atg13, Atn1, Atp1b1, Atxn2l, B4galt6, BC048679, Bcl2l14, Btrc,
Calcoco2, Capns1, Cbx3-ps6, Ccdc93, Ccnd3, Ccpg1, Cd63, Cd84, Cdk16, Cic, Ckap4, Ckb, Ckmt1, Cnot3, Col4a1, Cox6a1, Cpt1a, Creg1, Crxos, Csnk2a1-ps3, Ctsa, Cyb5r3, Cyp2s1, Ddr2, Diaph2,
Dlc1, Dnah2, Dppa3, Dppa5a, Echdc2, Eeig1, Elf3, Elovl7, Enpep, Epas1, Epb41l1, Epha4, Ephb3, Eps8, Esrrb, Erf, Etfb, F2rl1, Fam168a, Fam25a, Fbp2, Fbxo15, Ffar3, Fgf10, Fhod1,
Flnb, Fn1, Foxo3, Frrs1, Fzd5, G430049J08Rik, Gabarapl2, Gabbr1, Gadd45g, Gata4, Gata6, Gca, Gjb3, Gjb4, Gjb5, Glb1, Glrx, Gm10241, Gm12616, Gm12617, Gm14296, Gm14300, Gm2a, Gpat3, Havcr1,
Hexa, Hip1, Hipk3, Hmga2, Idh1, Idh3g, Il6st, Inpp5d, Jarid2, Kat6b, Khdc1a, Khdc3, Kif16b, Klf11, Klf4, Klf5, Kmt2c, L2hgdh, Lama1, Lama4, Lamb1, Lamc1, Lamp1, Lars2, Lhfpl2,
Lifr, Lpar1, Lpcat3, Lrpap1, Macroh2a1, Map1lc3b, Mark2, Max, Mep1b, Mfge8, Mfn1, Mib2, Mllt6, Mov10, Mras, Mreg, Psap, Mybl2, Mybpc1, Myh13, Mylpf, Ncoa3, Nedd4l, Nfatc2ip, Nfu1,
Niban1, Nid1, Nlk, Nr5a2, Oplah, Osbpl8, Ostf1, Ostm1, P4ha2, Pak4, Pde8a, Pdgfra, Pecam1, Pgd, Ggt1, Phaf1, Pik3r1, Plin2, Pou2f3, Pramel30, Pramel33, Pramel4, Pramel6, Pramel60, Pramel61,
Pramel7, Prkar2a, Psmd3, Ptgr1, Pttg1, Pttg1ip, R3hdm4, Rbm47, Rbpj-ps3, Rel, Renbp, Rmi2, Rnf130, Rnf213, Rogdi, Rpl31-ps8, Sat1, Sdc4, Sema4b, Serpinh1, Sfn, Spp1, Shisa5, Sik1, Slc12a7,
Slc13a5, Slc1a1, Slc24a5, Slc25a20, Slc34a2, Slc43a3, Slc49a4, Slc6a8, Smim22, Smpdl3b, Socs3, Sox7, Sparc, Spint1, Srgap3, Stard10, Stat3, Sulf2, Susd2, Tbc1d13, Tbx20, Tbx3, Tcf23, Tdrp, Tead1,
Tet2, Tfcp2l1, Ticrr, Tmem231, Tmem263, Tmem41b, Tnrc18, Lcp1, Trim43a, Ttll6, Ubald1, Ubald2, Ubr4, Ubxn1, Uhrf1, Ulk1, Upp1, Usp48, Vangl1, Vnn1, Whamm, Wwtr1, Zfp57, Zfp704, Zfp710
